Organism: Homo sapiens
Source: BioGRID ORCS
Library: Human CRISPR Library v.1.1 (CRISPRn, knockout, Cas9)
Format: Pool, negative selection
Genes scored: 17995
Analysis: BAGEL
Hit criterion: Score.1 (Bayes Factor) > 0.0
Study: Behan FM (2019), PMID 30971826

Hits (1570):
YARS1, TUBB, SNRPG, SNRPF, SNRPA1, SF3B3, RRM1, RPS8, RPS7, RPS4X, RPS29, RPS23, RPS20, RPS19, RPS14, RPL8, RPL34, RPL32, RPL19, RPL15, RPL11, RPA1, RGPD6, RAN, PSMD6,
PSMD3, PRPF38A, PRPF19, POLR2K, PLK1, PHB2, NAA50, MCM2, LCE1E, HSPE1, HNRNPL, H2BC7, FAM86B1, ESPL1, EIF3B, EEF1A1, DHX9, DHDDS, DAD1, SPOUT1, BANF1, AURKB, RFC5, PSMD11, ORC6,
PSMB3, TTC27, H2BC3, UBTF, DBR1, RPS12, YRDC, SPC25, RPS5, CDK1, RPS24, GTPBP4, USP39, RPS15, CDC16, ACTL6A, GMPPB, DDX54, PUF60, SNRPD3, NEDD1, RCC1, IMP3, LRR1, RPL7A,
XAB2, IGBP1, SPCS3, UBE2I, ANAPC10, ECD, PSMB2, POLR2H, EFTUD2, HSPD1, TBCB, GPN2, RBM14, XRCC6, TSLIG1, POLR2A, UBL5, RPL23A, PSMA6, EIF2B4, PRELID3B, UBA52, TICRR, NARS1, TMED10,
HSPA9, PSMG4, ATP6V1A, BIRC5, SF3A3, KIF23, EEF2, MAK16, KIF11, PMPCB, SMU1, RBX1, POLR2G, CINP, SNU13, UBE2M, WRN, MED20, PRPF8, PSMD1, CPSF3, CCT8, CKAP5, SF1, SKP1,
PSMA7, RPS21, CCNK, RPL13, NOP58, EIF1AX, NAA15, ACTR10, GTF2E2, HNRNPC, RBBP4, LTO1, TOP2A, FAU, RPL17, ATP6V0C, IARS1, DTL, DARS1, POLR3A, RPS3, PCNA, PRC1, CENPM, WEE1,
SART3, PLK4, RPL18A, RPL37A, CENPA, RPAP1, OGT, SNRPE, RTF2, RPLP1, CENPC, PCID2, EIF5A, HNRNPK, SRSF7, SRP72, INTS11, TP53RK, HSPA8, RPL3, DDX56, PREB, RPA3, PRELID1, RBM39,
RPL21, POLR3K, NUP85, ABCE1, LETM1, ACTR1A, INTS9, ERH, PPIL2, ALG2, NHP2, MED11, TUBGCP4, PRPF4, VCY, ARIH1, PSMA3, ADSL, NUCLEOLIN, CTR9, EIF4E, GNL3, DYNC1I2, CDC5L, CAPZB,
SMC4, PSMB5, SSU72, RPS11, MAT2A, RPLP2, ALDOA, RPL12, MCM7, SF3B6, POLR1F, RPL30, PSMB4, PAFAH1B1, BCL2L2-PABPN1, MEPCE, LSM2, CCT7, RPS15A, MED14, FDX2, POLR2C, ARPC4, CPSF2, HEATR1,
EPRS1, MED31, POLR2L, PSMD13, TUBGCP3, LONP1, LARS1, LSM3, EXOSC9, CHMP2A, PSMD12, SRSF1, COPS5, CDC20, ALG1L1P, GINS2, DTYMK, SRP19, ATP6V1E1, KPNB1, RBMX, POLR2B, RUVBL2, NEDD8, RPL5,
COPB2, MAD2L1, LSM7, CSE1L, GTF3C5, RPL4, EIF3F, ERCC3, H2BC9, CDK9, PSMA1, SF3B2, FARSB, RPL27A, CDT1, NUDT21, COPA, RPL26, NUTF2, PPAN, TIMM9, PPIA, SNRPD1, SRP68, RANGAP1,
TRMT112, ATR, PPP1R8, PPP1CA, CTDP1, RPL13A, RBM25, DKC1, EIF6, NOP16, CDC73, MARS1, CDC123, RPL6, METTL16, NCBP1, SF3B4, PFDN5, VCP, GUK1, ACTR2, NOL10, EXOSC6, ATP6V0D1, PPAN-P2RY11,
VPS28, POLR3B, BYSL, AARS1, LUC7L3, COPB1, UTP15, RPL7, PAICS, NAA38, POLR2F, NUF2, ETF1, HJURP, PCBP1, NUP93, POP1, CLNS1A, EIF3I, RPL35, SPC24, MCM6, THOC2, BRF1, GRPEL1,
RIOK2, COPS8, HAUS1, ISCU, ANKLE2, VPS25, NXF2, SARS1, PHF5A, TUT1, RPSA, CCT6A, RPL31, WDR33, VMP1, CRCP, SRBD1, SPDL1, MDN1, CARS1, PWP2, GINS1, RPL10A, NCBP2, WDR43,
RRP9, XRCC5, TONSL, NIFK, GTF3C4, PHB1, LSM5, PSMB7, POLA2, CDC45, SKIC8, POLD3, CDC27, SNAPC1, HNRNPU, SMARCB1, CDC7, SDHC, LAS1L, EIF3J, HINFP, RAD51, PRPF38B, VARS1, CENPN,
SAMM50, DCTN6, ARL2, ANAPC1, CDC37, H2BC4, EXOSC3, SNUPN, POLR3C, SDAD1, ATP2A2, CSTF3, POLR3F, TUBA1C, PSMC2, CLP1, TCP1, PSMC6, ERCC2, SNW1, NRDE2, SAE1, SRSF3, YBX1, RHOQ,
DUT, RPS2, GGPS1, EIF3D, DYNLRB1, TXN, PGAM4, COPS6, SNRNP25, ISY1, CRNKL1, PFDN2, VIRMA, EIF1AD, DHX15, PDCD7, SEC61G, SENP6, PSMA4, DDX10, HAUS7, SNRPD2, NSF, RPL36, CCT3,
NUP155, WDR18, CHEK1, RARS1, SNRPB, RPS13, DDX20, ATP6V1B2, GTF3C2, PELO, NOC2L, SDE2, FAM32A, RNMT, EIF2S2, MTBP, TIMM23, EXOSC7, PPIL4, RFC2, HNRNPH1, POP5, RPL18, TXNL4A, TSG101,
LYRM4, SNAPC4, RBBP6, PSMD2, POLD2, UPF2, BUB3, RPS9, PPIAL4G, RRM2, TUBG1, TAF1, ZCCHC9, RACK1, SACM1L, RPL22, ILF3, CIAO1, DDX49, TRAPPC3, RAD9A, PSMC3, HMGCS1, PGD, MASTL,
NIP7, UFD1, TXNL4B, TARS1, ABCB7, SF3B5, ANAPC4, RRN3, KRR1, EIF2B3, CDC23, KAT8, NUBP1, RABGGTB, NPLOC4, POLD1, PSMD7, CCT2, FARSA, TINF2, MCM3AP, DHFR2, SYF2, SMNDC1, PAM16,
LAMTOR3, AFG2B, UBA2, INTS7, COPS2, RPL37, SNRNP200, QARS1, DDB1, MMS19, ST3GAL6, RPS28, MCM5, UTP4, GPS1, GPN1, RSL1D1, BRIX1, PRMT1, U2AF1, CDC6, NUP133, PSMA2, PAK1IP1, ZBTB35,
TMSB4Y, SF3B1, SBDS, PRKRIP1, TOMM22, RPS6, ART3, SOD1, POLR1C, ADSS2, EIF2S1, USP17L5, H2BC18, RPP38, FTSJ3, RAD21, SGO1, AKR1B15, NDC80, CLTC, DDOST, RRP1, CIAO2B, H2BC6, OSGEP,
DNTTIP2, ALG11, SLC35B1, PPP4C, PKMYT1, POLR2E, IPO7, CENPO, SIN3A, EIF4A1, TOP3A, RHEB, BMS1, HMGA1, DDX47, AGAP5, RBMX2, RTEL1, SMC5, CACTIN, NSMCE3, WDR75, PNPT1, SKA1, RTCB,
TRNT1, EIF2B2, FCF1, EXOSC2, SMC6, THOC5, RPS27A, ATP6V1D, GEMIN7, PSMC4, SRSF10, GARS1, HMGCR, KARS1, RACGAP1, AFG3L2, ANAPC5, RAE1, SRCAP, TRAPPC11, UTP6, GTF2B, ZNF143, YJU2, AKIRIN2,
ABT1, TSR1, NPM1, RPA2, EIF3CL, HNRNPA2B1, MED30, PMPCA, TRAPPC5, CDK11A, KIF18A, SRSF2, UTP18, RFC3, CENPW, RPL24, PGK1, KCTD9, RSL24D1, RPL14, MRTO4, FMC1-LUC7L2, GEMIN6, NOP14, UBA1,
PKM, AQR, PRPF6, CMC2, DNAJC9, NOL11, CTCF, EIF4A3, CDC42, HNRNPA1L2, RPS18, DDX27, SSRP1, SNRNP27, EWSR1, MED28, PPIE, RPF2, COPZ1, ELAC2, PRPF18, LARP1, CIAO3, ATXN10, SF3A1,
AAMP, NUDC, KRTAP9-4, ZNG1A, ALG1, NOL9, MED6, RMP24, INCENP, RPL26L1, ZNHIT2, PDCD5, BAZ1B, SF3A2, TUBGCP6, GABARAP, PA2G4, GTF2H2, DYRK1A, BCAS2, UTP25, NSL1, STX18, GMPS, TMEM230,
RMI1, PYROXD1, RHBDD1, POLR3H, THOC3, CHERP, RNPC3, NAA20, SCGB1C1, MED22, BIRC2, UXT, HCFC1, BOP1, HARS1, KIN, TGS1, BRD2, MIS18BP1, DNAJC17, CSNK2B, CENPL, NUS1, GEMIN8, RPN2,
POP4, TNPO3, ELOC, RCL1, RHEBL1, MYH9, NUP205, PABPN1, RPL36A, SAP30BP, EIF2S3, TMA16, RFC4, CMPK1, RPL38, COXFA4, OGA, DPY30, PABPC1, GAPDH, GSPT1, YAE1, DHFR, WDR70, EIF2B5,
DDX18, CCT5, HAUS8, ELP3, BRF2, EEF1G, NAT10, NDUFB9, CCSER1, PCYT1A, OGDH, UBB, PGGT1B, RBBP5, PRPF39, H2AC14, FKBP1A, POLR2I, SRRT, CFAP298, GTF2H2C, ORC4, POLR1B, METTL14, ELOF1,
CHCHD4, RNF4, PDCL3, TOP1, TBCD, RNGTT, VDAC1, MRPL42, HAUS5, NIT2, TRMT5, COPS4, DIS3, ATP6V1G1, NUP88, COPG1, EIF3C, EGR2, ZPR1, URI1, RPLP0, NRF1, ARMC7, KCMF1, MED4,
H3-4, PDRG1, RNF113A, USP10, ESCO2, IMP4, MZT1, TAF12, PRIM1, NOL6, HAUS6, CSTF1, TAF1B, PSMD8, UGT1A6, ARMC10, RPL7L1, NUP98, ATP6V1C1, SEH1L, HTATSF1, NELFA, DNMT1, RBBP8, RRS1,
ATP6V1H, SUPT6H, POMP, NUP50, ARGLU1, TTC1, MLST8, ACTR3, ILF2, MED7, LAGE3, H2BC11, SUPT16H, DCTN5, PSMG3, RAC1, NAPA, PRAMEF11, 729574, PSMC1, SUPT4H1, SNRNP40, CUL3, DYNLL1, GTF2E1,
MCM4, PRR13, DHX16, PLGLB1, SNRNP70, SS18L2, PRPF40A, CENPE, EXOSC4, ESS2, GEMIN4, CASTOR3P, PPP1CB, FBL, ATP5MC2, DDX42, HAUS2, RABGGTA, PSMD4, NUBP2, PMF1-BGLAP, RASA4, SRPRA, LSM11, PARD3,
GTF2A1, FAM204A, SNAPC5, MCM10, NUMA1, RPTOR, MTOR, GTF2A2, ETFRF1, WDR77, TRAPPC2, INTS2, SART1, RIOK1, SEC63, AMD1, BTBD6, DDX41, ORC5, GTF3C1, H2AC12, KRTAP4-11, DCTN3, RAB28, SLC7A1,
DGCR8, PHAX, PPA1, BCCIP, ATP1A1, TPX2, BRCA1, NPAT, MFN1, RBMXL1, DDX21, AHCTF1, LSM4, SMARCE1, ANKMY2, DDX24, PFDN1, MYO18B, SRP9, ALG5, DHX36, UBE2G2, MRPS14, EXOSC8, BOD1L1,
TAF10, EIF5, MTREX, PLGLB2, EFL1, UBE2C, FBXO5, EEF1B2, RPL27, RAMAC, ELL, RAB18, BNIP3, ALG6, PES1, RPL35A, TOMM40, LCMT1, ELP5, RSRC2, WDR3, DDX51, GRWD1, RPS10, SLU7,
RHOC, RAB5A, EIF1, RAD50, SAP18, THOC7, BUB1B, SKA2, RAD1, ARFGAP1, SSB, YKT6, PSMA5, TANGO6, GINS4, POLR3E, DDX1, EIF3H, C5orf15, PSMD14, INTS3, H2BC5, HAUS3, DPY19L4, NFYC,
U2SURP, ORC1, SEC13, RNF20, NMD3, NELFCD, TCEAL9, EIF5AL1, SKA3, UGT1A5, TBL3, CFLAR, CWF19L2, ZNF705D, NPIPA5, ANAPC11, CDC25A, AATF, NUP214, IDH3A, MMS22L, CEP192, SSX1, NFS1, MTIF2,
METAP1, NSMCE4A, GATB, PARP11, GNL2, BUD23, TRIM49D1, TRAPPC1, LCE1F, PPP1R15B, GYPB, ELOB, NOP53, GPKOW, PISD, ALYREF, UPF1, DYNC1H1, GTF3C3, DSN1, LCE2C, DNLZ, PRKRA, TOMM20, TAF6,
ATP5PO, KYNU, CIMAP3, RPS6KA6, NOMO1, MED21, POT1, GAK, NUP62, TUBGCP2, H2AC16, IL36B, ANAPC2, THG1L, MVK, AP3S1, PNO1, CHAF1A, URB2, MED29, SYMPK, POTEM, ADH6, ZNF486, DDX6,
WTAP, SMC2, SPDYE1, CWC22, ALG10B, GTF2H1, PRKAG1, NVL, HORMAD2, TSR2, ZC3H8, BMP8A, TAF1L, HSCB, MTHFS, ROMO1, DCTN4, UBR4, PTMS, MOB1A, INO80, CCNB1, COX7B, MAP1LC3B, BCLAF1,
MED27, TIMM10, DNM1L, CNTNAP3B, TRAPPC8, WDR82, BTF3L4, DDX3X, PDCL, USPL1, MSTO1, DHPS, TTF1, NUP160, TMED2, PPIL1, CHMP6, POLE, SPCS2, RPL23, NSA2, PDCL2, DDX52, ZNG1C, SCAP,
CDIPT, MRPS31, ZNF721, NOPCHAP1, EAPP, SYCP3, OIP5, NAA10, RWDD1, ELP4, AFG2A, MBOAT2, WARS1, XPOT, EEF1E1, ENY2, RAPGEF2, TTI1, MOCS3, TBCE, JAM2, PRAMEF13, PSMB1, TOPBP1, UBE2N,
SYVN1, TBCA, RPE, PTMA, RFT1, TPR, PRP4K, PAK1, POLE2, TRIAP1, CCDC73, MRPS10, NDUFB3, TRNAU1AP, HEPN1, FSAF1, RAD52, CFAP210, ARPC3, ADH5, ACTR8, LDHA, CKAP2, PKN2, CFAP161,
ACSL4, FBLIM1, SCAF11, GFPT1, ATG3, BSCL2, TARDBP, SUGP1, ZNF225, TIMELESS, TMEM183A, ARID1B, INTS8, PNKP, CEP57L1, APPL2, NOP56, CSDE1, NLE1, POTEG, CD3D, TTI2, NDUFA13, AK2, KRTAP5-11,
TCEAL4, DPAGT1, ARFIP1, CEACAM6, GTF2F2, H2BC13, SMC1A, TAF7, CCAR1, IPMK, SAFB, LETMD1, ATP8B2, RBM22, GLIPR1L2, EDDM3B, ATP6V1F, RPP21, HSPE1-MOB4, RNF168, FAM25A, EIF3M, LIAS, G3BP2, CEND1,
NRBF2, SCFD1, BTAF1, NME6, CDCA8, ARF3, AFP, RBM17, DMAP1, NOC4L, ATP8A2, NOL7, TUBGCP5, GGTLC1, RPF1, MPPE1, MBTPS2, PREPL, MDC1, FDPS, CDC40, KTI12, NGDN, INTS4, PSMB6,
DIMT1, C1orf146, FBXW11, CCNH, LSG1, UTP20, PIGH, OTOP1, ICE1, SRF, CSNK1A1, PCBP2, MPHOSPH10, CERS2, ARMC2, PRPF3, ARID4B, STRAP, NSMCE1, RPP30, NHSL3, MCTS1, AGAP6, PPP1R2, MVD,
FNTA, CRISP1, ZNF492, ACIN1, DHX8, STN1, ELMOD3, DDX46, CTNNA2, ACTR6, SMURF2, ANO3, A1BG, RAD17, MIS18A, BRD4, LSM12, HSPA5, ACTG1, ITGAV, MCM3, WDR12, ADAT3, NSMCE2, IFI44L,
ALDOC, SRRM1, UBQLN4, STIL, GOSR2, SPIN3, POLR2D, DENR, SFT2D2, TDG, CNOT1, NOL8, NCAPG, PLEKHG4, CCDC59, ARPC2, DHX38, GFER, ARMCX6, TFIP11, TTC4, FTH1, TAF2, RAET1L, ASNS,
PLRG1, OLA1, DSTN, MRPL36, ATP6AP2, PSMG1, FIP1L1, RNASE12, DDX43, APIP, FCGR1A, METTL5, ALG14, MAPDA, NKAP, ZNF93, CHAF1B, DGLUCY, TRRAP, BTF3, DEFB103B, AIRIM, SKIC3, NOLC1, CTNNBL1,
TIPIN, ZNF431, ELP6, VMA22, RINT1, MORN1, AURKA, WDR5, ANP32B, AR, CIRSR, ADAMTS17, RGS13, NTS, THOC1, NUP107, LDB1, FAR2, YJU2B, TIMM44, WDHD1, NT5DC2, TRA2B, PPP1R7, INO80C,
RTRAF, TUBB2B, AZI2, TTK, ARID5A, GTF3A, BCL2L15, UTP11, PTPN14, B4GALT4, CLDND2, RWDD4, H2BC15, RAP1B, ATP6V1G3, DNM2, RRP12, H2AB1, STT3A, HSP90AB1, BRCA2, ABCC11, ACBD7, TUBA1B, CD86,
DNAJA1, WDR83, BDP1, CDCA5, EIF3E, RPN1, ISG20L2, SMG6, CNGA1, GABPA, NOB1, POP7, CHMP3, ARSK, AQP9, GALNT13, RUMY4, PTBP1, SNRNP48, H3C13, OSBP, HGS, BNIP2, MAPKAPK5, RBM28,
PELP1, MTFMT, PRAC1, EEF2KMT, MAD2L1BP, ZFP28, CEP170, WASF3, RBM19, PMS1, SMC3, TRMT11, PAIP1, ALOX5, DENND2D, MRPS27, EXOC1, PRKG1, KIF2A, TCEA1, HPR, MCRS1, ILDR1, SUCLA2, CHAC2,
POU2F1, SRFBP1, INTS1, PGAM1, BRD1, RAD18, ASH2L, UQCRFS1, SUGT1, AGBL3, PPP1R12A, ACSL5, PXN, ST3GAL1, SHLD2, WNT6, PPCS, DPPA3, ARHGEF35, STYX, RASA1, XRCC2, TXNDC9, NDOR1, PTPMT1,
NELFE, PYHIN1, POM121, ATP1B3, TMEM184C, ZNF559, ZNF705G, PSMC5, FAM216A, RPL28, METTL17, CETN3, WDR48, DEXI, KCNH5, SPMIP10, MRPL48, FBXO42, TBL1XR1, INPP5F, AVEN, ARHGAP11A, LMNA, ARPIN-AP3S2, BTK,
CCDC144NL, SLC25A3, GBF1, CCDC181, PCBD2, NMRAL1, CCNI, EIF4H, WDR25, PRPF31, NDUFC2-KCTD14, H2AC7, MIA2, ACER1, CSF2RA, LRTM1, ODR4, ANTXR2, PERP, PTP4A1, INTS12, ZNF780A, HIGD1C, CAST, BLOC1S6,
HMGN2, GPRASP3, FAM111A, GINS3, ERBB3, IRAK4, NAT2, EXOC6, BARD1, CIAPIN1, IQGAP1, NAA16, ZNF335, COMT, ORC3, C12orf43, TFRC, PPP6R3, TIPRL, APOL2, KCNIP3, PLEKHF2, LRRC74A, SRPK1, LRRC63,
RAB24, LYPLA1, ABCF1, SLC33A1, PWP1, BCAP29, H2AC1, LMO7DN, DDX23, CPSF4, CCT4, PI4KA, ESF1, ACR, BUB1, TMEM236, RPL22L1, GPRC5A, PPAT, TAF1D, TMEM273, POC1B, XRN2, IGLON5, NOTCH2NLA,
FAM3C, SOD2, AGO3, VPS50, EIF3A, RLIM, RRAGA, FICD, RPP14, POLA1, DRGX, AGAP2, BAP1, ATP5F1D, MYO6, PTPN11, GPN3, GSK3B, CHST10, LIN52, NQO1, CIAO2A, VPS18, ABCC9, ZNF207,
RAD51C, FRG2C, MFN2, RNLS, PIGN, HNRNPA1, PPP3CB, A1CF, HIKESHI, FER, RBM44, ELOVL1, PTGES2, KRTAP12-4, NHLRC2, UBE2V1, PIK3C3, MTO1, VPS35, ANGPTL5

Screen: Cell-essential genes in OC 314
Genes with a Scaled Bayesian Factor (BF) greater than 0 were identified as fitness genes (hits) for this cell line in this CRISPR screen. The modified BAGEL analysis computed gene-level BFs by the sgRNAs by averaging them instead of summing them. A 5% FDR threshold was used.
Cells: OC 314 (Ovarian Cancer Cell Line)
Setup: Timecourse, 14 Days
Phenotype: cell proliferation
